# Oxaprozin-1500 mg/kg in CMC-Rat-Kidney-5d

Organism: Rattus norvegicus
Source: Enrichr library DrugMatrix
Set type: genes differentially expressed in rat or human cells and tissues after a compound
Resource: https://ntp.niehs.nih.gov/drugmatrix/

Up-regulated or higher (306):
Aadat, Acaa1b, Acaa2, Acadl, Acadm, Acadvl, Acly, Acox1, Acsl1, Acsl3, Acsl4, Acss2, Acta2, Adh1c, Adi1, Adtrp, Afg3l2, Akr7a3, Akt2, Alb, Aldh3a2, Anxa1, Anxa5, Ap2m1, Apoc1,
Araf, Arf4, Arf5, Arl1, Aspg, Atp5mc2, Atp6v1f, Bola3, Bsg, Btbd2, C1qbp, C5h1orf210, Cdh1, Cdv3l1, Chchd3, Chd1l, Churc1, Cldn3, Clk4, Cltc, Cmbl, Col4a5, Comt, Cops4, Cox5a,
Cox7b, Cpt1a, Cryab, Crym, Cs, Csrp1, Cstb, Cth, Ctsc, Ctsd, Ctsl, Cubn, Cyp2c6, Cyp4a8, Cyp51, Dab2ip, Dcn, Decr1, Defb1, Dnaja2, Dstn, Egf, Ehhadh, Eif3h, Eif4a1,
Eif5, Emc3, Ephx1, Ephx2, Eps8, Ethe1, Etnk1, Fabp1, Fads1, Fads2, Fasn, Fat1, Fbxw11, Fbxw5, Fgf9, Fhl1, Fkbp5, Fmc1, Gamt, Gars1, Gclc, Gclm, Gda, Gdi2, Gldc,
Glyatl2, Gnb1, Gpx3, Grpel1, Gstm1, Gstp1, Gstt3, Hadh, Hadhb, Hand1, Hao2, Herpud1, HIAT1, Higd2a, Hipk1, Hmgn1, Hnrnpk, Hp, Hp1bp3, Hprt1, Hspa8, Hspbap1, Id1, Idh3g, Ifngr1,
Ipmk, Itprid2, Ivns1abp, Kansl2, Kat2b, Kcna2, Kmt2b, Lamp1, Lamtor1, Lamtor2, Ldhal1, Ldhb, LOC120101643, LOC685548, Lrpprc, Lsm5, Ltap1, Macroh2a1, Maf1, Mat2b, Me1, Mgp, Mif, Mmp11, Mrpl15,
Mrpl16, Mrps23, Mrps30, Mrps9, Mtarc1, Mtm1, Mtmr6, Myh9, Napa, Ndfip1, Ndrg1, Ndufa5, Ndufs7, Ndufv2, Nedd4, Nedd4l, Nherf1, Nipsnap1, Nme1, Nop53, Npc2, Npm1, Nptxr, Nr1h4, Nsdhl,
Odc1, Oxa1l, P4hb, Pcbp4, Pcca, Pck1, Pdk2, Pdzk1ip1, Pebp1, Pex11a, Phb2, Plpbp, Pmpca, Pmvk, Pnpla2, Polr2g, Ppm1a, Ppp1ca, Ppp1cc, Ppp2ca, Ppp2r1b, Ppp3r1, Prdx1, Prdx2, Prps1,
Prpsap2, Psma1, Psma2, Psma4, Psma5, Psma6, Psmb3, Psmb7, Psmc2, Rab5if, Rack1, Rapgef5, Rbis, Rbm39, RGD1561181, RGD1565157, Rmdn3, Rnasek, Rnf128, Rpl10, Rpl10a, Rpl12, Rpl23, Rpl32, Rpl39,
Rps10, Rps11, Rps15, Rps17, Rps19, Rps20, Rps6, Rps8, Rraga, Scd2, Scn1b, Sctr, Sec23b, Selenof, Sephs2, Shmt2, Sirt7, Slc25a10, Slc25a3, Slc25a33, Slc25a4, Slc27a2, Slc2a2, Slc37a4, Slc38a2,
Slc38a3, Slc3a1, Slc4a4, Slc6a18, Slc7a12, Slco1a8, Smad5, Snx3, Snx5, Sod1, Son, Spag9, Srsf11, Srsf5, Stradb, Sub1, Suclg1, Sypl1, Tagln2, Tarbp2, Tfam, Tgoln2, Timm13, Timm23, Tmbim6,
Tmed2, Tmem205, Tmem252, Tnfrsf12a, Tns1, Top1, Tpt1, Tram1, Trappc5, Trappc6a, Tsc22d3, Tst, Tuba1b, Txn1, Txnip, Ube2b, Ubl3, Ugdh, UGT1A6, Upb1, Uqcrc2, Use1, Usp14, Usp2, Vmp1,
Vnn1, Vps25, Wbp1l, Wbp2, Wls, Zfp354a

Down-regulated or lower (294):
Slc22a18 Calb1 Col6a3 Sdhb Plac8 Prodh2 Pcolce S100a13 Eif4e2 Cycs Ppfibp1 Sat2 Pccb Bbs2 Eif4g2 Cotl1 Fuom Ddit4l Wfdc2 Zfp36l1 Jun LOC302085 Bdh2 Cx3cl1 Ibsp
Ppp1r1a Atp5po Ip6k1 Dio1 Kmt5a Ivd Tnfsf13 Csde1 Pgam1 Pgcka1 Abhd14a Igsf11 Guk1 Rab17 Tmem183a Espn Hbs1l Zfp36 Calml4 Cxcl12 Amfr Nrep LOC100910973 Nit1 Rbp1
Pts Bmal1 Gc Sgta Sdf2l1 Crat Cbs Slc22a12 Marcks RT1-Da Abhd17c Tbca Bach1 Cyb5a Tyrobp Mcrip2 Cryz Proc Lad1 Pgk1 Slc17a5 Clta Copz1 Gsta2 Fbxo9
Atp5mc1 Psenen Rere Coa5 Mbd3 Ncbp1 Sostdc1 Palm2akap2 Tmpo S100a16 Mrps24 Tubb4b Tff3 Kdelr1 Sorbs1 Psat1 Dusp7 Abhd14b Parp16 Ndufb8 Atrnl1 G6pc1 Camk2n1 Vdac2 Gyg1
Echs1 Slc19a1 Hsbp1 Mtarc2 Smpd1 Bkgd Mgat4b Acyp1 Trappc1 Scamp2 Atp5f1a Mtch2 Ptger3 Fos Kifc1 Nlrp6 Samm50 Gal Crtap Xylt1 Plau Folr1 Dpp7 Mgat3 Tmem176a
Sparc Eln Igfbp5 RGD1564906 Slc25a30 LOC103690178 Sdhd Tmem204 St3gal5 Agrn Rdh16 Sert1 Med25 Fn3k Isyna1 Spp2 Lgalsl Agxt2 Gatm Nme2 Cisd3 Anpep Rab29 Slc16a1 Chd3
Ggh Usp38 Plpp3 Haao Clp1 Cltrn Wsb2 Uqcrh Mrps16 Gabarap Cxxc5 Chst10 Prkg2 Irf2bpl Pgap6 Slc39a8 Bri3 Slc6a8 Tnc Pabir1 Mrpl11 Ldhd Commd8 Tubb5 Esd
Ndufb5 Bnip3l Rpl6 Slc3a2 Ctdsp1 Btg2 Chpt1 Lrpap1 Atp5f1c Umod Prlr Cela1 Pth2r Eef2 Krt7 Dcxr Nat8f3 Yipf1 Dpys Rhot1 Cox19 Tmem256 Sult1c2a S100a4 Galnt11
Fmo1 Flna Pkig Zfp410 Slc45a3 Pttg1ip Aspa Kmo Glyr1 Hspe1 Mogs Cert1 Gk Ccni Cdipt Popdc2 Eci3 Ddc Stmn1 Il33 Dgkg Pklr Col4a1 Nlgn2 Pole4
Tmed7 Enpep Nme3 Lmcd1 Swi5 Calm3 Lgals3bp Selenop Serping1 Slco1a1 Armc10 Ehd1 Sumo3 Cd74 Inmt Alas2 Tcea3 Ces1c Htra1 Emc2 Arhgef18 Osgin1 Snw1 Ndufb11 Kctd6
Mpc1 Afg1l Bckdk Cisd1 Prph Thnsl2 Ak3 H1f0 Apcs Slc22a2 Lactb2 Cxcl16 Tmlhe Id2 Dpp4 Scnm1 C10h5orf15 Akr1a1 Csad Kank1 Gucy1b2 Taldo1 Eef1b2 Dram2 Micos10
Hpgd Skap2 Asic3 Akr1b1 Mtmr11 Ppfia4 Cyp2e1 Ube2z Gga3 Ctsh Rps3a Glul Tmem147 Manba Kifap3 Rida Oplah Kmt2c C13h1orf115
